# BRD-K02708799_GSK-1059615_HCC515_24_h_10_um

Organism: Homo sapiens
Source: Harmonizome dataset LINCS L1000 CMAP Signatures of Differentially Expressed Genes for Small Molecules
Set type: small molecule perturbation
Association: gene-small molecule associations by differential expression of gene following small molecule perturbation
Measurement: gene expression by L1000 assay

Increased expression (341):
1060P11.3, AAMDC, ABHD4, ACTN1, ADM, AHNAK, AKR1C3, ALDH6A1, ANO10, ANXA5, ANXA6, APLP2, APOBEC3G, ARHGEF2, ARL8B, ARMCX6, ASMTL, ASNS, ATF4, ATP11B, ATP2B1, ATP6V1D, ATXN1, AZGP1, BASP1,
BEX1, BLTP1, BTG1, C1orf54, C2CD5, C6orf62, CAMLG, CARS1, CAV1, CBX7, CCDC92, CCNB1IP1, CCNG2, CD151, CD163, CD52, CDC14B, CDC42BPB, CDIPT, CDK14, CDK17, CDK19, CDKN1B, CDKN1C, CHI3L1,
CHN1, CIRBP, CITED2, CLEC2B, CLGN, CLIC4, COL1A1, COL1A2, COL3A1, COL4A1, COL4A2, COL5A1, COL5A2, COQ8A, CRABP2, CREBL2, CRIM1, CRIP1, CRISP3, CST1, CTDSP2, CTSE, CXCL12, CXCL13, CYP1B1,
DAB2, DAPK1, DCLK1, DDAH2, DDB2, DDX60, DEPP1, DEPTOR, DNAJB2, DPP4, DST, DUSP10, DYNLRB1, E2F2, EAPP, EFHC1, EFHD1, EFNB2, EIF1AY, EIF1B, EIF4B, EIF5A, ELMO1, EPB41L3, EPHA3,
EPM2AIP1, EVI2A, EVI2B, EZH1, FABP4, FBN1, FEZ1, FGG, FHL1, FLNB, FN1, FOSB, FOXO4, GAA, GAB2, GABARAP, GABARAPL1, GADD45B, GAS6, GDF15, GLIPR1, GLS, GOLGB1, GRB10, GRN,
GSN, H1-0, H1-2, H2AC6, H2BC5, H4C11, HBP1, HDAC6, HLA-E, HMG20B, HMOX1, HSD17B11, HSPG2, HTATIP2, IDS, IFI6, IFIH1, IFRD1, IGBP1, IGF1R, IGFBP2, IGKV1-5, IL6ST, ILK, INSR,
IRAG2, IRS2, ISCU, ITGA5, ITGBL1, ITPR2, JMJD1C, JUND, JUP, KCNJ16, KDELR3, KDM4B, KLF6, KLF7, KLF9, KLHL21, KLHL24, KRT5, KYNU, LAMP1, LAMP2, LAMP3, LDOC1, LETMD1, LGALS3,
LGALS8, LGR4, LHFPL6, LMNA, LMO2, LOC399491, LOX, LPAR2, LTBP3, LXN, LY75, LYN, MAGED2, MAMLD1, MAN2A1, MAOA, MAP1B, MAP2K5, MAP4, MARCHF8, MARCKS, MEF2C, MEOX2, MGLL, MIR22HG,
MKNK1, MMP9, MTA1, MTHFD2, MZT2A, NAV2, NCAM1, NCOR2, NDRG1, NEAT1, NELL2, NFE2L1, NIBAN1, NNMT, NPC2, NPTX2, NR1D2, NR3C1, NUPR1, P4HTM, PAN2, PCNX2, PDCD4, PDE2A, PDGFA,
PDGFC, PDGFD, PDLIM7, PECAM1, PHF1, PIK3IP1, PKD1P1, PLCB3, PLPP3, PLSCR3, PLVAP, PLXNC1, PLXND1, PNMA1, POLD4, POLR1D, POSTN, PPARG, PRAF2, PTGER4, PTPRN2, PTX3, RAB13, RABAC1, RAD23B,
RAPGEF2, RASA1, RASA4, RASGRP1, RBM47, RBPJ, RETREG2, RETREG3, RGS10, RGS13, RHOB, RNF103, RNF128, RNF167, RPL36, RPS4Y1, RTN1, RUNX3, SAT1, SCGB1D2, SCGB2A2, SEC14L1, SELENOP, SERINC3, SEZ6L2,
SFN, SFTPB, SFXN3, SGCB, SIDT2, SLC17A5, SLC1A4, SLC25A24, SLC26A2, SLC2A10, SLC30A1, SLC7A1, SLC7A11, SMPDL3A, SNHG32, SORBS2, SPAG4, SPINK1, SPRY1, SPSB3, SQSTM1, SRD5A1, STK38L, STS, STX1A,
SULT1C2, SYNE3, SYT1, SYT11, TAOK3, TBC1D16, TBL1X, TCF4, TFE3, TFEC, TFF1, TFPI, TIAM1, TMEM59, TMT1A, TNIP1, TOMM70, TPM1, TPP1, TRPS1, TSC22D1, TSC22D3, TUBA1A, TXNIP, TYMP,
UBE3B, UCHL1, UPF3A, USP6NL, VAT1, VCL, VWF, WDR13, WDTC1, WIPI1, WIPI2, XIST, XYLT1, YBX3, YPEL5, ZNF91

Decreased expression (316):
ABCE1, ADD3, ADI1, AEBP1, AKAP1, AKAP12, AKR1C2, ALDH1A1, ALDH1A3, ALDH5A1, ANOS1, APOC1, AQP3, ASS1, ATAD2, ATP1B1, ATP1B3, AUTS2, BCHE, BICC1, BID, BOP1, BRCA1, C1QBP, C3,
C7, CA12, CA2, CADM1, CALB1, CALR, CAV2, CCDC86, CCL2, CCNB1, CCT2, CD320, CD44, CDC25A, CDC25B, CDC42, CDC45, CDC6, CDC7, CDK2, CDK4, CDKN2A, CEACAM6, CENPU, CFI,
CHIC2, CHN2, CHST11, CLU, COL14A1, COL7A1, CP, CSE1L, CSRP1, CTPS1, CTSC, CTSH, CX3CR1, CXCL1, CXCL3, CXCL8, DBI, DDX3Y, DHFR, DHRS7, DLK1, DMTF1, DNAJA1, DSCC1, DTL,
DUSP2, DYNLT3, EDNRB, EFEMP1, EIF4A1, ENAH, ENC1, ENO1, ENO2, ENPP2, EPCAM, ETV1, EXO1, EZH2, FABP1, FABP5, FABP7, FANCI, FEN1, FERMT1, FGFBP1, FKBP14, FOSL1, FXYD2, G3BP1,
GALNT3, GCH1, GEM, GGH, GINS1, GINS2, GMDS, GOT2, GPD1L, GPI, GPNMB, GPRC5A, GPX2, GRB7, GRWD1, H2AX, H2BC8, H4C3, HDDC2, HDHD5, HELLS, HGF, HK2, HNRNPAB, HPGD,
HPRT1, HSPA14, HSPA2, HSPA8, HSPD1, HSPE1, HSPH1, IDH2, IDH3A, IFRD2, IGF2BP3, IGFBP3, IGHM, IGKC, IGL, IL13RA2, IL1RN, IL33R, IL6, IPO13, ITM2A, JCHAIN, KAZN, KDM5D, KLK10,
KRT13, KRT14, KRT23, KRT4, LAMC2, LAPTM4B, LCN2, LIMCH1, LMNB1, LOXL2, LPAR1, LRIG1, LRP8, LRRC17, LRRN3, LTF, MCAM, MCM10, MCM2, MCM3, MCM4, MCM5, MCM6, MCM7, ME2,
MEIS2, MFHAS1, MMP12, MMP7, MPC1, MPHOSPH6, MRPL12, MRTO4, MSX1, MT1M, MT2A, MTHFD1, MYB, MYCBP, MYLK, NETO2, NFIB, NKX3-1, NME1, NOLC1, NOP56, NR1H2, NRIP1, NXN, OAT,
OLFM4, PACSIN3, PAICS, PBK, PCCB, PCDH9, PCLAF, PCNA, PDE4B, PDGFRA, PDLIM3, PDSS1, PFN2, PGAM1, PGM1, PHKA1, PHLDA1, PI3, PIK3R1, PKIA, PLA2G2A, PLK1, PLN, PLOD2, PNP,
POLE2, POLE3, PPIC, PRMT1, PRPF4, PSMD11, PSMD12, PSMG1, PTGDS, PTPN3, PTPRZ1, RAD51C, RANBP1, RARRES2, RFC2, RFC3, RFC5, RGS2, RGS4, RGS5, RHOBTB3, RIN2, RIOX2, RPS6KA1, RRM2,
S100A7, S100A8, S100A9, S100B, S100P, SCARB1, SCRG1, SDC1, SERHL2, SERINC5, SERPINA3, SERPINF1, SFRP1, SGK1, SHCBP1, SKP2, SLC27A2, SLC5A6, SLCO4A1, SLPI, SMC1A, SNAI2, SNRNP25, SNRPA1, SNRPB,
SNX10, SORL1, SOX11, SPAG6, SPON1, SPRR3, SPRY2, SRM, SRSF6, SRSF7, TACC2, TCL1A, TCTN1, TFAP2B, TFDP1, TFRC, TGFBR2, THBS1, TK1, TMEM123, TMEM158, TMEM45A, TPBG, TPD52L1, TPM2,
TPMT, TRIM2, TRIP13, TSPAN8, TSPYL5, TUBB4B, TYMS, UCHL5, UGCG, UST, UXS1, VRK1, VSNL1, YME1L1, YWHAE, ZWINT
